Gene set: CRCGN015_HEPG2_48H:E04
Species: Homo sapiens
Database: Harmonizome dataset Carcinogenome Chemical Perturbation Carcinogenicity Signatures
Description: tricresyl phosphate 100.97 um perturbation at 48 h in HEPG2 (Carcinogenome)
Set type: small molecule perturbation
Association: gene-small molecule perturbation associations by differential expression of gene following small molecule perturbation
Measurement: gene expression by L1000 assay

Increased expression (14):
DCUN1D4 ZNF586 GRB10 FPGS HLA-DRA FSD1 PFKL MSRA GATD3 CRTAP HLA-DRB1 PMM2 MTHFD2 DDIT4

Decreased expression (5):
- NFKBIA (NFKB inhibitor alpha)
- C2CD5 (C2 calcium dependent domain containing 5)
- SLC5A6 (solute carrier family 5 member 6)
- KDM3A (lysine demethylase 3A)
- S100A3 (S100 calcium binding protein A3)
